# BD-47-NP88_10uM

Organism: Homo sapiens
Source: Harmonizome dataset NIBR DRUG-seq U2OS MoA Box Gene Expression Profiles
Set type: drug perturbation
Association: gene-drug perturbation associations by differential expression of gene following drug perturbation
Measurement: gene expression by RNA-seq

Dose=10uM, A-967079, TRPA1 Antagonists targeting TRPA1 (Novartis, 42641861)

Increased expression (2):
- UBC (ubiquitin C)
- CCDC89 (coiled-coil domain containing 89)

Link: https://pubchem.ncbi.nlm.nih.gov/compound/42641861
